# BRD-K40397365

Organism: Homo sapiens
Source: Harmonizome dataset LINCS L1000 CMAP Chemical Perturbation Consensus Signatures
Set type: small molecule perturbation
Association: gene-small molecule associations by differential expression of gene following small molecule perturbation
Measurement: gene expression by L1000 assay

Decreased expression (1):
GAPDH
